Organism: Homo sapiens
Source: Enrichr library L1000 Kinase and GPCR Perturbations
Set type: genes differentially expressed after knockdown, knockout, mutation or overexpression of the named gene
Resource: https://clue.io/

Up-regulated or higher (299):
LOC647070, ATRX, DLX6, SNAP23, GOLGA4, ZBTB7A, TPGS2, FBL, GCGR, NAV3, ADSS2, TEP1, CCZ1B, RPS19, RTCA, TIMM23, RPL7A, AAK1, PCNX2, ABCA11P, SLC22A3, RPL21, ATP6V0A2, TPT1, HDDC2,
CDC40, PMS2P2, FNBP4, IBA57, IRF3, TAPBP, H2AC15, EIF1B, PRKCH, PLCE1, RPS23, ROS1, KCNK12, BCL2L13, CACTIN, FASTKD2, FDXR, MIA2, GOLPH3, KLHL4, GOLGA3, RPS24, MIEF1, RASSF1, CDKL2,
ZNF132, RPL23A, RDH8, IKZF1, RPL41, PIGO, SEMA3D, DMAC2L, WARS2, AK2, PECR, OGT, ADCYAP1R1, WDR45B, RGS6, PHC3, PPM1A, MAGI1, NUP54, NEMF, ATP9B, IBTK, COQ6, CIDEC, RWDD3,
NOP16, VAMP1, OPN3, DNAJB14, SPG21, FAABTP, H1-4, ART4, KANK3, PSMD5, SHANK2, DENND5B, SLC49A3, ZFP69B, CYB5A, PRELID3B, AKAP11, KIF2A, HSD3B2, NPY2R, EEF1A1, PHAF1, RPS12, SFI1, ABCB8,
CR1, GOLGA5, ZNF492, CD28, PDHA1, ANKS1B, RAD52, PHLPP1, GOLGA2, IFT25, IL4, PAX9, CPPED1, CYP20A1, DR1, CACNA1B, FAM120C, USP53, IDE, ZNF226, ZNF544, SNAP91, CASP8, SCIN, RPL30,
KIAA0894, NEU2, SOAT1, OTUD4, ZNF24, FOXB1, KLHL28, POM121, CSF2, TRAT1, ZSCAN12, EVX1, SCN7A, CNN3, LOC100130741, TDG, SNORA21, GTPBP2, PHF20L1, MYL12A, MRPS7, BUD31, XYLB, DCAF13, WWP2,
MYH15, EED, TAF7, CLIP1, FOXI1, TIMCC, WDR25, RBMS3, SMYD2, ACOX1, MAFK, BBOF1, H2BC15, LBX1, ZNF224, FOXD2, TMEM53, EMC9, PIKFYVE, P2RX5, UQCR10, MAMLD1, IPO4, EEF1G, L2HGDH,
GALR1, ATP6V0E1, RPGR, ABCC2, DNPEP, RCAN3, TRIO, REV3L, WSB1, ADRB1, SLC12A4, SLC10A2, ARMCX5, HOMER1, ORC5, TRAPPC8, TTLL5, RNASEH1, MRPS11, EEA1, RPL13A, NME3, NABP1, INPP5F, CBLL1,
ASTN2, NAA35, MEOX2, SLC5A7, CEP43, ISG20L2, CLEC3B, MGC2752, SIRPG, WAPL, USP34, CMKLR2, TSR1, TUBGCP5, GAS2, ASMT, IL3, DDT, SMIM14, ABHD18, ADAMTS5, DCLRE1A, PABPC3, PRB3, EOLA2,
PKN2, ZIC4, ALMS1, GRAMD1B, HLTF, CCDC91, BLZF1, SNX29P2, RPL9, C4BPB, SS18, SCTR, YARS1, ARID4B, RPL37A, MINDY2, THUMPD1, DAPP1, LOC100129648, H2AC17, MBNL2, STOM, HSPE1, SPAST, ZC2HC1C,
ZNF669, POLR3B, IFNA6, GMPPA, ME2, NPR3, WDR41, CPM, JAK2, CFAP44, ARF6, FAS, DLC1, VRK2, MCF2, EDRF1, EOGT, NUP155, DOCK9, RBFA, RPS16, KCNA2, RPS29, FER, S1PR1,
PDZD7, CPEB3, PLA2G6, QTGAL, HTR5A, GADD45A, CHD7, COPG1, FAM89B, SMAD2, RPLP1, RPS18, IFI44, TRD, RBM26, TRIM9, SMAD6, HLA-DRB4, KRT8, RPS4X, MBL1P, MFSD6, STXBP6, MED24

Down-regulated or lower (300):
FOXL2 HSPA12A DENND4B VPS52 ZFAND5 ACTA1 RORB TUBA1A CSTF2 NAALADL1 LOC440792 PRKG2 MYO1D AQP8 MTMR11 EHMT1 TOP6BL BAZ2A TAFAZZIN TNP1 CD101 FBXL18 ZKSCAN3 GSTP1 NTRK3
MADD TUBB3 NCKIPSD TFDP2 TRIM31 RAX MBOAT2 ZNF408 CENPO SIRT3 IFT88 USP20 TSPO2 NUDT6 SPSB3 TMOD1 JPH2 THAP11 CRADD LOC100507284 FASTK KRT8P12 HUS1 OR52A1 PTGES2
NRG2 ATOH1 HIVEP3 BIRC5 PNPLA6 JUP IQSEC3 PELP1 SRCAP BMPR1A PTCD1 ACADVL POLRMT NMT1 UBOX5 CNNM2 LRRK1 ARSB TMPRSS5 RHO SP4 XRCC4 DNMT3L SLC6A5 MYH6
HTR1D SPAG7 SPAG11B PSG11 MATN1 NAA11 AQP6 GPR50 CDADC1 CDH22 CLTB CLEC4E POPDC2 LSAMP KCNAB2 FLJ20712 MMP19 STYXL1 RBM4B XPO4 USP11 SIGLEC7 IP6K1 SCN11A RFPL3
CCDC134 TOLLIP EIF4EBP2 NACA2 TMEM222 GUCA2A SRI GMEB2 TRIM10 PIN1P1 SHCBP1L KRT6A GTF3C2 PCDHGB5 AK1 ADD2 VPS28 MELTF ATP2B4 UTP18 RNASE1 KIAA1654 RPS6KB2 EDDM3A TRIM23
FGF23 SLC17A7 ANG KCNMB3 RHOD TRAF3IP3 CRLF2 PIM1 HDAC5 MTHFR TPSG1 ST8SIA3 ADRB3 ILKAP AAR2 CYB5R1 RHBDD3 CD44 CNNM1 SH3PXD2A PXDN GDF15 PADI4 LRRC37BP1 PHLDA1
C14orf132 HERC3 CTDSP1 HCFC1 CBX1 OR7A17 ZNF133 SERPINF1 PSMB2 GCN1 TMEM59L DZANK1 PXN RENBP SPAG5 NOL9 TMEM41B WIZ ATF7 TAGLN EPYC MRC2 KRT5 CLTC HAO1
PKD1 HSPBAP1 CARM1 OR5I1 POM121L9P EPHA5 TCF12 NOS1 GSE1 LOC145678 PKDREJ MCM10 KRT36 KCNA10 AKR7A3 ZNF384 TIMM44 POU3F2 RPN1 VWA7 HLA-DRB6 CYP7B1 ALOXE3 VPS4A ST14
PPP4R4 PIP5K1C KIAA0930 MAP3K10 GJA8 TEC C1orf159 CHRNA10 CENPB HRAS LOC51145 NVL GUCA1B FXYD1 IL24 MGAT4C CRTC1 OR1A1 GTPBP3 PSMD11 SLC7A8 NFS1 GMNN PITX3 GLRX2
CFAP70 KRTAP5-9 PRKAB2 GFOD1 PRAMEF11 HNF4G CCL16 PLEKHM1 ZNF35 B4GALNT1 FAM66D PPP1CB FAF2 NEURL1 HSF1 CELA2A HNF4A FN1 HEMK1 PHLDA2 GLYAT MAGEB1 MUC8 ADAM20 ERAP1
NHLH1 EDDM3B SLC18A2 RGCC ALOX12B FJX1 RASSF8 GAB1 TCP11 HESX1 LINC00652 RHBDL1 CBX5 SLC13A4 NEUROD4 AP2A2 PSMD2 BTK MPL LOC100508797 HIRIP3 GDPD2 RFPL2 KIF25 LOC441601
ZNF202 DUSP3 PRKACG ART3 TMEM161A ARAP3 E2F1 EPHB4 SYDE1 ZNF688 IMPG2 CDC25C ZNF248 GLB1L SLC39A9 EXPH5 ZNF232 OTUB1 UQCR11 WDR74 MCOLN1 PPP2CB P2RX4 ACO2 TSPAN15

Set: PRLHR knockdown 96h HEPG2
